Organism: Homo sapiens
Source: Harmonizome dataset LINCS L1000 CMAP Signatures of Differentially Expressed Genes for Small Molecules
Set type: small molecule perturbation
Association: gene-small molecule associations by differential expression of gene following small molecule perturbation
Measurement: gene expression by L1000 assay

Increased expression (83):
- HLA-B (major histocompatibility complex, class I, B)
- SLC2A6 (solute carrier family 2 member 6)
- PDE4B (phosphodiesterase 4B)
- SHB (SH2 domain containing adaptor protein B)
- GABRE (gamma-aminobutyric acid type A receptor subunit epsilon)
- CHI3L1 (chitinase 3 like 1)
- COL1A1 (collagen type I alpha 1 chain)
- UCHL1 (ubiquitin C-terminal hydrolase L1)
- BASP1 (brain abundant membrane attached signal protein 1)
- VLDLR (very low density lipoprotein receptor)
- IRF9 (interferon regulatory factor 9)
- GLRX (glutaredoxin)
- KYNU (kynureninase)
- SLC7A7 (solute carrier family 7 member 7)
- DHRS7 (dehydrogenase/reductase 7)
- INHBB (inhibin subunit beta B)
- TGFBI (transforming growth factor beta induced)
- PGM1 (phosphoglucomutase 1)
- SYT1 (synaptotagmin 1)
- IFI16 (interferon gamma inducible protein 16)
- PFKM (phosphofructokinase, muscle)
- S100A8 (S100 calcium binding protein A8)
- AKR1C3 (aldo-keto reductase family 1 member C3)
- VIM (vimentin)
- CFD (complement factor D)
- CHST15 (carbohydrate sulfotransferase 15)
- ETS2 (ETS proto-oncogene 2, transcription factor)
- CLIC5 (CLIC family member 5)
- DTX4 (deltex E3 ubiquitin ligase 4)
- C3 (complement C3)
- IGFBP6 (insulin like growth factor binding protein 6)
- FCGR2B (Fc gamma receptor IIb)
- DPYSL3 (dihydropyrimidinase like 3)
- DUSP1 (dual specificity phosphatase 1)
- PLPP2 (phospholipid phosphatase 2)
- PRSS8 (serine protease 8)
- PLIN2 (perilipin 2)
- KRT19 (keratin 19)
- PYGL (glycogen phosphorylase L)
- CDKN1A (cyclin dependent kinase inhibitor 1A)
- ALOX5AP (arachidonate 5-lipoxygenase activating protein)
- RHOQ (ras homolog family member Q)
- SYNPO (synaptopodin)
- GPRC5B (G protein-coupled receptor class C group 5 member B)
- FOXO1 (forkhead box O1)
- ASRGL1 (asparaginase and isoaspartyl peptidase 1)
- SLC1A1 (solute carrier family 1 member 1)
- FOXO4 (forkhead box O4)
- DDIT4 (DNA damage inducible transcript 4)
- CD36 (CD36 molecule (CD36 blood group))
- FHL1 (four and a half LIM domains 1)
- FADS1 (fatty acid desaturase 1)
- GSTA1 (glutathione S-transferase alpha 1)
- LOXL2 (lysyl oxidase like 2)
- OLFM4 (olfactomedin 4)
- VTCN1 (V-set domain containing T cell activation inhibitor 1)
- SCPEP1 (serine carboxypeptidase 1)
- IL32 (interleukin 32)
- MMD (monocyte to macrophage differentiation associated)
- CD55 (CD55 molecule (Cromer blood group))
- SELENBP1 (selenium binding protein 1)
- SCGB2A2 (secretoglobin family 2A member 2)
- SOX11 (SRY-box transcription factor 11)
- SIRPA (signal regulatory protein alpha)
- AMIGO2 (adhesion molecule with Ig like domain 2)
- MLLT11 (MLLT11 transcription factor 7 cofactor)
- SCGB1D2 (secretoglobin family 1D member 2)
- KRT23 (keratin 23)
- HMOX1 (heme oxygenase 1)
- CD200 (CD200 molecule)
- BACE2 (beta-secretase 2)
- SCGB2A1 (secretoglobin family 2A member 1)
- TMSB15A (thymosin beta 15A)
- 1060P11.3
- UBE2L6 (ubiquitin conjugating enzyme E2 L6)
- IFI27 (interferon alpha inducible protein 27)
- TMEM45A (transmembrane protein 45A)
- MX1 (MX dynamin like GTPase 1)
- ALDOC (aldolase, fructose-bisphosphate C)
- ABCC3 (ATP binding cassette subfamily C member 3)
- SYNGR3 (synaptogyrin 3)
- FN1 (fibronectin 1)
- RTN2 (reticulon 2)

Decreased expression (19):
ADI1, AK4, CAST, CDC25A, CNOT7, CXCL13, DBF4, DDX39A, GMDS, GRWD1, H4C3, ICAM3, LIG1, ODC1, PBK, PPIF, RFC2, S100A2, SUV39H1

Set: BRD-K94544211_-666_MCF7_24.0_h_10.0_um
